Organism: Homo sapiens
Source: Enrichr library LINCS L1000 Chem Pert
Set type: genes differentially expressed after treatment with a drug or compound
Resource: https://clue.io/

Up-regulated or higher (15):
NAXD, H2BC8, TLCD3A, CDHR1, OGFRL1, CLN3, SYK, ADH5, ERLIN1, CD81, ANKRD12, DSG2, NOTCH1, EP300, PTK2B

Down-regulated or lower (3):
- ADAMTS7 (ADAM metallopeptidase with thrombospondin type 1 motif 7)
- ZNF783 (zinc finger protein 783)
- ZNHIT2 (zinc finger HIT-type containing 2)

Gene list: CPC001 VCAP 6H-ag 592-10.0
